Organism: Homo sapiens
Source: CM4AI KOLF21J CRISPRi Gene Perturbation Atlas, Harmonizome

Up-regulated genes (244):
NLRP8 SH2D7 PTPN7 GPR50 SPINK13 C6 ADAMTS9 MICOS10 CASP4 MYOM3 AKAP13 ALDH3B2 PLCG1 MS4A13 C3orf22 CD79A FHIT GPX5 DNTT LARP7 LAIR1 C9 PRSS33 COA7 HHATL
PACRGL DCAF6 CT55 CXCR5 OTOP3 CHST3 SOSTDC1 NLE1 MMP10 GRIN1 NPY2R TMA16 ITGAD PCDHGA2 CELF6 STPG3 QTRT2 TAS2R31 EPHA1 MYO3A ABCC5 WNT3A CFAP107 NUGGC PABPC4
CLCA4 TOB1 MYCT1 FKBP15 POMK DKK2 CCDC42 SELL HLA-DQA1 TEX35 CAPN9 UMOD FAM171A2 ITGBL1 CLDN16 ADORA3 PIRT LRRC25 IL15RA ITGAL AGR3 TMEM132C PITPNB AKR1B15 LCT
RBBP8NL MYOCOS CATSPERH SDSL BIN2 PTH1R NT5DC4 LIG3 PAX6 ALG10B PNLIPRP2 ONECUT2 ITK MPO FIMP1 GATA3 IZUMO4 PRDM1 RAB44 L3MBTL4 HNF1A ARL4C C5orf46 TMPRSS15 ACSL5
BRME1 ATP2B3 KCNJ5 PAK1 VWA3A SMIM45 TMPRSS6 CDH10 CCDC154 ZCCHC9 ANKRD40CL PPP1R27 SPATA4 AKR7A3 CIMIP2C TRIM31 SPEGNB GLYATL3 NR1H4 DRC11L SCAF8 RTL8B OTOF CSMD3 ADGRL4
ADAMTS14 SLC25A41 ZSWIM6 PLA2G4D NPFF ABCA7 MUC15 DOT1L CRYBG3 ZNF385B FPR1 GOLGA8O FGF10 CHRM2 TMEM40 NTRK1 TRIM50 CYP26C1 IRX5 PRB4 ROBO4 TMEM115 EXOC3L1 GUCA1C AMER3
TXNDC2 PRSS57 TM9SF3 KANK4 GJB5 AGBL1 PRR23A CLDN9 NLRP1 GJB6 ANGPTL6 SPINK14 ZNF749 CRTAM OR52H1 PRND RHCG PIK3R6 BTBD16 RPSA2 CCDC27 MAPKAPK2 AP1B1 GHITM LRTM3
FAM3B RAD1 SLC10A6 EGR2 TAGAP LTK XXYLT1 CDK5R2 MEPE SLC25A51 CEND1 NR5A1 PHACTR1 TXNDC8 GARIN4 AZIN1 OR9H1 MTMR1 GCSAM CYP2D6 CYP8B1 PRAM1 SSMEM1 H2BC3 SERPINC1
GNAT3 C20orf204 AK4 PCDHA3 TMEM176A AIPL1 CBFB PGBDF C7orf57 SUN3 UBE4A NCOR2 LPAR5 KCNK7 OR4D9 HK3 PRR15 C1QTNF1 NT5C1B GATAD2B CLIC5 ZNF540 PITX3 CLDN14 PCDHA13
SCLT1 NIP7 GTF2H1 GLP2R UGT2B4 CCL5 CTSO C6orf118 PRRT1B SEBOX ADAM20 ZBED4 PXN CD80 DHRS7C BAIAP2L1 NOTUM MX1 TLE7

Silenced gene: TRIM37
